Organism: Homo sapiens
Source: CM4AI KOLF21J CRISPRi Gene Perturbation Atlas, Harmonizome

Up-regulated genes (223):
AAMDC ABCA10 ABCA8 ACY3 ADAM2 ADAMTSL5 ADGRA1 ADORA3 ADRA1B AFDN AICDA ALG10B ALOX12B ALPG ANGPTL6 ANTXRL APOA2 APOBEC3A APOBEC3D APOBEC3H AQP8 ARF6 B4GALT4 BHLHA9 BPIFB4
C10orf105 C16orf78 C19orf67 C1QL2 C5AR2 C8orf34 CAPSL CBLIF CD300LG CD80 CFAP276 CFAP97D2 CLEC9A CMTM7 CNPPD1 COL6A5 CRYBA1 CRYGA CYP17A1 CYP2B6 DCLK1 DDX28 DIP2C DISC1 DRD3
EGLN1 EGR3 ELAVL4 EMX2 EPGN ETDC EVPLL EZHIP F13B FAM153A FAM209A FAM90A26 FEM1A FGF9 FIGLA FITM1 FKBP1C FOXI2 FOXN3 FSHR FZD7 GAD1 GGN GIPR GJB3
GLYAT GMNC GOLGA8J GPR149 GPX6 GSG1 GTF2H3 HAL HEYL HMX1 HNF4A HRG HSD17B13 HTR2A IFIT1B IL31RA IL5 INSL6 IRF4 KCNC2 KCNE4 KCNV1 KIF12 KLF2 KLK12
KRTAP9-4 LIPC LIPK LOC102724877 LRIT3 LST1 LTK LYLDT1 MAB21L1 MAB21L3 MAGEA6 MAP4 MC5R MCHR2 MGAT4D MIA MLF1 MRPL39 MUC22 MYH1 MYH6 MYOC NLRP13 NPAS4 NPIPA8
NPTX1 NRAP NT5C1A NXF2B NXNL1 OLIG2 OOSP1 OR2L8 OR52E4 OXER1 P2RX2 P2RY6 PADI1 PCDHGA2 PDC PDCD2L PGGHG PGM5 PITPNA PKLR PLA2G4D PLAAT4 PLEK PNPLA3 POLR2K
PPP1R16A PROKR1 PRSS3 PSORS1C1 PTPRC RAB27A RAD51AP2 RAET1G RARA RASSF10 RBM20 RD3 REELD1 RGS9BP RLBP1 RNASE8 RNF183 RNF217 RRAD SAG SCG2 SCGB2B2 SCNN1B SDSL SLC30A2
SLC39A2 SLC39A8 SLC45A2 SMTN SOAT2 SPAAR SPACA5 SPDEF SPDYC SPEF1 SRPRB STPG3 TAP1 TAS2R10 TBC1D24 TBC1D28 TBX20 TBX21 TCHHL1 TEX13D TG THBD TLE7 TLR3 TM4SF19
TMEM191B TMEM25 TMEM38B TNFSF4 TNIP1 TREML1 TRPM8 TTC23L TUBA8 UBAP1L UTS2R VCAM1 VWA3B XCR1 ZAN ZNF100 ZNF19 ZNF670 ZNF69 ZNF736 ZNF777 ZPLD1 ZSCAN4

Silenced gene: KCTD20
